Gene set: Perturb_2418_OE_PDE5_ERP011301
Species: Homo sapiens
Database: Harmonizome dataset PerturbAtlas Signatures of Differentially Expressed Genes for Gene Perturbations
Description: OE perturbation targeting PDE5 in breast cancer cell MCF-7 cell line (Study accession: ERP011301) (PerturbAtlas)
Set type: gene perturbation
Association: gene-gene perturbation associations by differential expression of gene A following perturbation of gene B
Measurement: gene expression by RNA-seq

Increased expression (100):
- DTNA (dystrobrevin alpha)
- RAB12 (RAB12, member RAS oncogene family)
- PON2 (paraoxonase 2)
- MUC1 (mucin 1, cell surface associated)
- MOCS2 (molybdenum cofactor synthesis 2)
- CLU (clusterin)
- AJUBA (ajuba LIM protein)
- ADAMTS9 (ADAM metallopeptidase with thrombospondin type 1 motif 9)
- SLC6A8 (solute carrier family 6 member 8)
- CSRP1 (cysteine and glycine rich protein 1)
- NFE2L2 (NFE2 like bZIP transcription factor 2)
- PDLIM5 (PDZ and LIM domain 5)
- UNC13D (unc-13 homolog D)
- AOPEP (aminopeptidase O (putative))
- GPD1L (glycerol-3-phosphate dehydrogenase 1 like)
- G6PD (glucose-6-phosphate dehydrogenase)
- SLC3A2 (solute carrier family 3 member 2)
- RAPSN (receptor associated protein of the synapse)
- SNAP29 (synaptosome associated protein 29)
- MED15 (mediator complex subunit 15)
- MUC5B (mucin 5B, oligomeric mucus/gel-forming)
- LMO7 (LIM domain 7)
- DUSP16 (dual specificity phosphatase 16)
- LASP1 (LIM and SH3 protein 1)
- INHBB (inhibin subunit beta B)
- ENPP1 (ectonucleotide pyrophosphatase/phosphodiesterase 1)
- IGF1R (insulin like growth factor 1 receptor)
- SYT10 (synaptotagmin 10)
- MDK (midkine)
- ACSL1 (acyl-CoA synthetase long chain family member 1)
- SLC2A1 (solute carrier family 2 member 1)
- KRT80 (keratin 80)
- KRT81 (keratin 81)
- MGAT4A (alpha-1,3-mannosyl-glycoprotein 4-beta-N-acetylglucosaminyltransferase A)
- YIPF6 (Yip1 domain family member 6)
- PI4KA (phosphatidylinositol 4-kinase alpha)
- ABHD11 (abhydrolase domain containing 11)
- GSN (gelsolin)
- CLSTN3 (calsyntenin 3)
- LDHA (lactate dehydrogenase A)
- QPRT (quinolinate phosphoribosyltransferase)
- AKAP9 (A-kinase anchoring protein 9)
- CRLF1 (cytokine receptor like factor 1)
- RHOBTB2 (Rho related BTB domain containing 2)
- ERRFI1 (ERBB receptor feedback inhibitor 1)
- L1CAM (L1 cell adhesion molecule)
- CEMIP2 (cell migration inducing hyaluronidase 2)
- SEMA3A (semaphorin 3A)
- SLC12A2 (solute carrier family 12 member 2)
- BMPR1B (bone morphogenetic protein receptor type 1B)
- CADPS2 (calcium dependent secretion activator 2)
- P2RX4 (purinergic receptor P2X 4)
- MAPK4 (mitogen-activated protein kinase 4)
- DAB2 (DAB adaptor protein 2)
- CD59 (CD59 molecule (CD59 blood group))
- ELAPOR1 (endosome-lysosome associated apoptosis and autophagy regulator 1)
- AMOTL2 (angiomotin like 2)
- EME2 (essential meiotic structure-specific endonuclease subunit 2)
- PXMP4 (peroxisomal membrane protein 4)
- S100A10 (S100 calcium binding protein A10)
- S100A14 (S100 calcium binding protein A14)
- KIAA1217 (KIAA1217)
- DALRD3 (DALR anticodon binding domain containing 3)
- XBP1 (X-box binding protein 1)
- ABAT (4-aminobutyrate aminotransferase)
- PTPN13 (protein tyrosine phosphatase non-receptor type 13)
- PPP3CA (protein phosphatase 3 catalytic subunit alpha)
- ODC1 (ornithine decarboxylase 1)
- LAMB1 (laminin subunit beta 1)
- ACACB (acetyl-CoA carboxylase beta)
- CYFIP2 (cytoplasmic FMR1 interacting protein 2)
- SERPINB8 (serpin family B member 8)
- CRKL (CRK like proto-oncogene, adaptor protein)
- MAOA (monoamine oxidase A)
- IGFBP5 (insulin like growth factor binding protein 5)
- PEG10 (paternally expressed 10)
- NELL1 (neural EGFL like 1)
- UAP1L1 (UDP-N-acetylglucosamine pyrophosphorylase 1 like 1)
- GPRC5A (G protein-coupled receptor class C group 5 member A)
- ALG10 (ALG10 alpha-1,2-glucosyltransferase)
- OSBPL10 (oxysterol binding protein like 10)
- MAST4 (microtubule associated serine/threonine kinase family member 4)
- SGCE (sarcoglycan epsilon)
- MACC1 (MET transcriptional regulator MACC1)
- SLC43A2 (solute carrier family 43 member 2)
- WWC3 (WWC family member 3)
- PM20D1 (peptidase M20 domain containing 1)
- CELSR1 (cadherin EGF LAG seven-pass G-type receptor 1)
- ABCD1 (ATP binding cassette subfamily D member 1)
- CITED2 (Cbp/p300 interacting transactivator with ED-rich tail 2)
- FLVCR2 (FLVCR choline and putative heme transporter 2)
- HIP1 (huntingtin interacting protein 1)
- B4GALT1 (beta-1,4-galactosyltransferase 1)
- HSPB8 (heat shock protein family B (small) member 8)
- ITPRID2 (ITPR interacting domain containing 2)
- FAM234B (family with sequence similarity 234 member B)
- DLG3 (discs large MAGUK scaffold protein 3)
- STARD13 (StAR related lipid transfer domain containing 13)
- LIMK2 (LIM domain kinase 2)
- IFI6 (interferon alpha inducible protein 6)

Decreased expression (100):
- TOP2A (DNA topoisomerase II alpha)
- PCDH1 (protocadherin 1)
- CYP1B1 (cytochrome P450 family 1 subfamily B member 1)
- IRS1 (insulin receptor substrate 1)
- PDE3B (phosphodiesterase 3B)
- RNF43 (ring finger protein 43)
- CLSTN2 (calsyntenin 2)
- CRISP3 (cysteine rich secretory protein 3)
- ASPM (assembly factor for spindle microtubules)
- DEGS1 (delta 4-desaturase, sphingolipid 1)
- PLXDC2 (plexin domain containing 2)
- RPL39 (ribosomal protein L39)
- MKI67 (marker of proliferation Ki-67)
- PRLR (prolactin receptor)
- TENM3 (teneurin transmembrane protein 3)
- DSCAM (DS cell adhesion molecule)
- TCEAL1 (transcription elongation factor A like 1)
- TCEAL4 (transcription elongation factor A like 4)
- PRPS2 (phosphoribosyl pyrophosphate synthetase 2)
- SDK1 (sidekick cell adhesion molecule 1)
- KYNU (kynureninase)
- PLK2 (polo like kinase 2)
- TRIM45 (tripartite motif containing 45)
- TNS3 (tensin 3)
- GFRA1 (GDNF family receptor alpha 1)
- RAB9B (RAB9B, member RAS oncogene family)
- ZNF28 (zinc finger protein 28)
- ST3GAL1 (ST3 beta-galactoside alpha-2,3-sialyltransferase 1)
- RBM47 (RNA binding motif protein 47)
- PACSIN3 (protein kinase C and casein kinase substrate in neurons 3)
- PMP22 (peripheral myelin protein 22)
- SRGAP3 (SLIT-ROBO Rho GTPase activating protein 3)
- FBXO27 (F-box protein 27)
- CRYBG1 (crystallin beta-gamma domain containing 1)
- SLC25A5 (solute carrier family 25 member 5)
- MALRD1 (MAM and LDL receptor class A domain containing 1)
- MORF4L2 (mortality factor 4 like 2)
- CDK6 (cyclin dependent kinase 6)
- PAK6 (p21 (RAC1) activated kinase 6)
- ATP11C (ATPase phospholipid transporting 11C (ATP11C blood group))
- SACK1B (scaffolding CK1 anchoring protein B)
- SLC5A8 (solute carrier family 5 member 8)
- CUL4B (cullin 4B)
- NECAB1 (N-terminal EF-hand calcium binding protein 1)
- PCLO (piccolo presynaptic cytomatrix protein)
- RNF152 (ring finger protein 152)
- TFPI (tissue factor pathway inhibitor)
- ISOC1 (isochorismatase domain containing 1)
- HMCN1 (hemicentin 1)
- C6orf141 (chromosome 6 open reading frame 141)
- FBL (fibrillarin rRNA 2'-O-methyltransferase)
- DRD1 (dopamine receptor D1)
- TMEM64 (transmembrane protein 64)
- RIMS2 (regulating synaptic membrane exocytosis 2)
- CXCR4 (C-X-C motif chemokine receptor 4)
- DDB2 (damage specific DNA binding protein 2)
- ZNF704 (zinc finger protein 704)
- SMAD3 (SMAD family member 3)
- IGFBP4 (insulin like growth factor binding protein 4)
- ABCG1 (ATP binding cassette subfamily G member 1)
- CRABP2 (cellular retinoic acid binding protein 2)
- GDAP1 (ganglioside induced differentiation associated protein 1)
- MAP2 (microtubule associated protein 2)
- RRM2 (ribonucleotide reductase regulatory subunit M2)
- SAGE1 (sarcoma antigen 1)
- CCDC170 (coiled-coil domain containing 170)
- ACSS1 (acyl-CoA synthetase short chain family member 1)
- PCSK6 (proprotein convertase subtilisin/kexin type 6)
- ADCY1 (adenylate cyclase 1)
- FTL (ferritin light chain)
- BCL2 (BCL2 apoptosis regulator)
- EEIG2 (EEIG family member 2)
- PABIR2 (PABIR family member 2)
- CTSF (cathepsin F)
- CDCA7L (cell division cycle associated 7 like)
- TRMT2B (tRNA methyltransferase 2B)
- PIK3R1 (phosphoinositide-3-kinase regulatory subunit 1)
- CECR2 (CECR2 histone acetyl-lysine reader)
- HMGB2 (high mobility group box 2)
- BAMBI (BMP and activin membrane bound inhibitor)
- MMP16 (matrix metallopeptidase 16)
- EFEMP1 (EGF-like fibulin extracellular matrix protein 1)
- GALNT1 (polypeptide N-acetylgalactosaminyltransferase 1)
- STAG2 (STAG2 cohesin complex component)
- SESN3 (sestrin 3)
- ADAMTS19 (ADAM metallopeptidase with thrombospondin type 1 motif 19)
- GALNT14 (polypeptide N-acetylgalactosaminyltransferase 14)
- BCAS3 (BCAS3 microtubule associated cell migration factor)
- LAMP2 (lysosome associated membrane protein 2)
- TMEM150C (transmembrane protein 150C)
- LIG1 (DNA ligase 1)
- HCAR1 (hydroxycarboxylic acid receptor 1)
- NAP1L1 (nucleosome assembly protein 1 like 1)
- SLC27A6 (solute carrier family 27 member 6)
- MME (membrane metalloendopeptidase)
- ACKR3 (atypical chemokine receptor 3)
- ABCA12 (ATP binding cassette subfamily A member 12)
- VTCN1 (V-set domain containing T cell activation inhibitor 1)
- XYLT1 (xylosyltransferase 1)
- DHRS2 (dehydrogenase/reductase 2)
